LJP005 HCC515 24H-WH-4-025-10
Homo sapiens, Enrichr library LINCS L1000 Chem Pert

Set type: genes differentially expressed after treatment with a drug or compound
Resource: https://clue.io/

Up-regulated or higher (88):
- ABAT (4-aminobutyrate aminotransferase)
- ABHD4 (abhydrolase domain containing 4, N-acyl phospholipase B)
- AKR1C1 (aldo-keto reductase family 1 member C1)
- AKR1C2 (aldo-keto reductase family 1 member C2)
- ALDH2 (aldehyde dehydrogenase 2 family member)
- ARMCX3 (armadillo repeat containing X-linked 3)
- ASAH1 (N-acylsphingosine amidohydrolase 1)
- BCL3 (BCL3 transcription coactivator)
- CA12 (carbonic anhydrase 12)
- CCNG2 (cyclin G2)
- CFB (complement factor B)
- CRIP1 (cysteine rich protein 1)
- CTSA (cathepsin A)
- CYP1B1 (cytochrome P450 family 1 subfamily B member 1)
- CYP4B1 (cytochrome P450 family 4 subfamily B member 1)
- CYP51A1 (cytochrome P450 family 51 subfamily A member 1)
- DHCR24 (24-dehydrocholesterol reductase)
- DHCR7 (7-dehydrocholesterol reductase)
- DMXL1 (Dmx like 1)
- EPHX1 (epoxide hydrolase 1)
- EYA1 (EYA transcriptional coactivator and phosphatase 1)
- FADS1 (fatty acid desaturase 1)
- FADS2 (fatty acid desaturase 2)
- FDFT1 (farnesyl-diphosphate farnesyltransferase 1)
- FDPS (farnesyl diphosphate synthase)
- FOXO4 (forkhead box O4)
- GLS (glutaminase)
- GPX2 (glutathione peroxidase 2)
- GRN (granulin precursor)
- H2AC6 (H2A clustered histone 6)
- HBP1 (HMG-box transcription factor 1)
- HMGCR (3-hydroxy-3-methylglutaryl-CoA reductase)
- HMGCS1 (3-hydroxy-3-methylglutaryl-CoA synthase 1)
- HMOX1 (heme oxygenase 1)
- HSD17B7 (hydroxysteroid 17-beta dehydrogenase 7)
- IDH1 (isocitrate dehydrogenase (NADP(+)) 1)
- IDI1 (isopentenyl-diphosphate delta isomerase 1)
- IDS (iduronate 2-sulfatase)
- IFI30 (IFI30 lysosomal thiol reductase)
- INSIG1 (insulin induced gene 1)
- KLHL24 (kelch like family member 24)
- LCN2 (lipocalin 2)
- LDLR (low density lipoprotein receptor)
- LPIN1 (lipin 1)
- LSS (lanosterol synthase)
- LTBP3 (latent transforming growth factor beta binding protein 3)
- MAGEA3 (MAGE family member A3)
- MAGEA6 (MAGE family member A6)
- MAGED2 (MAGE family member D2)
- MAN1A1 (mannosidase alpha class 1A member 1)
- MSMO1 (methylsterol monooxygenase 1)
- MUC1 (mucin 1, cell surface associated)
- MVP (major vault protein)
- NAMPT (nicotinamide phosphoribosyltransferase)
- NBEA (neurobeachin)
- NEU1 (neuraminidase 1)
- NOL3 (nucleolar protein 3)
- NQO1 (NAD(P)H quinone dehydrogenase 1)
- PIK3IP1 (phosphoinositide-3-kinase interacting protein 1)
- PIK3R3 (phosphoinositide-3-kinase regulatory subunit 3)
- PLCB4 (phospholipase C beta 4)
- RAP1GAP (RAP1 GTPase activating protein)
- RBM47 (RNA binding motif protein 47)
- RELB (RELB proto-oncogene, NF-kB subunit)
- RETREG1 (reticulophagy regulator 1)
- ROBO1 (roundabout guidance receptor 1)
- SC5D (sterol-C5-desaturase)
- SCD (stearoyl-CoA desaturase)
- SDC4 (syndecan 4)
- SLC12A2 (solute carrier family 12 member 2)
- SLC19A2 (solute carrier family 19 member 2)
- SLPI (secretory leukocyte peptidase inhibitor)
- SOD2 (superoxide dismutase 2)
- SPP1 (secreted phosphoprotein 1)
- SQLE (squalene epoxidase)
- SQSTM1 (sequestosome 1)
- TIPARP (TCDD inducible poly(ADP-ribose) polymerase)
- TM7SF2 (transmembrane 7 superfamily member 2)
- TMEM135 (transmembrane protein 135)
- TMX4 (thioredoxin related transmembrane protein 4)
- TPP1 (tripeptidyl peptidase 1)
- TSC22D3 (TSC22 domain family member 3)
- TXNIP (thioredoxin interacting protein)
- TYMP (thymidine phosphorylase)
- VAT1 (vesicle amine transport 1)
- VDAC1 (voltage dependent anion channel 1)
- WIPI1 (WD repeat domain, phosphoinositide interacting 1)
- ZNF91 (zinc finger protein 91)

Down-regulated or lower (110):
CDK1, PLAC8, PRIM1, ID1, LGALS1, GGH, EIF5, DLGAP5, DKK1, STMN1, MAD2L1, KIF14, SST, RACGAP1, TMPO, H2AX, FEN1, HIGD1A, SPON1, GINS1, ANP32E, DTL, EZH2, CCNB2, CENPA,
PLAT, PBK, RHOBTB3, SRGN, TPRKB, CCNE2, CCND2, EMG1, FXYD6, ARHGDIB, FGFR3, ATAD2, YKT6, NEK2, TPM1, F3, ITM2A, DERA, CDCA4, BIRC5, IGFBP3, MRPS16, FOSL1, CDK2, CCNA2,
CKS1B, DNAJC9, GPRC5A, TYMS, MKI67, GJA1, PLCB3, ZWINT, CDKN3, SUV39H1, GMNN, KPNA2, SRSF7, SPDL1, IGFBP7, RGCC, USP1, BTG3, TUBB6, CA2, FANCI, STK17A, TUBB4B, CENPU, ASPM,
HELLS, CD44, MCM3, APOC3, NEFL, PCLAF, TTK, MELK, EPHB2, CXCL14, TIMELESS, CDC7, CDC20, FOXM1, MAPK13, CEP55, PRC1, RRM2, APOBEC3B, CENPF, POLE2, CDCA3, GBP1, TPX2, CDC25A,
EMP1, RPIA, DONSON, BAZ1A, NUSAP1, TUBG1, TOP2A, ASF1B, GINS2, MYBL1
